Gene set: CPC014 MCF7 6H-BRD-A80574334-10.0
Species: Homo sapiens
Database: Enrichr library LINCS L1000 Chem Pert
Set type: genes differentially expressed after treatment with a drug or compound
Resource: https://clue.io/

Up-regulated or higher (13):
- APEH (acylaminoacyl-peptide hydrolase)
- ARID4B (AT-rich interaction domain 4B)
- ASB4 (ankyrin repeat and SOCS box containing 4)
- CLCNKB (chloride voltage-gated channel Kb)
- DPF2 (double PHD fingers 2)
- DYRK1B (dual specificity tyrosine phosphorylation regulated kinase 1B)
- IL27RA (interleukin 27 receptor subunit alpha)
- MAPRE3 (microtubule associated protein RP/EB family member 3)
- NFATC3 (nuclear factor of activated T cells 3)
- NPM1 (nucleophosmin 1)
- SHTN1 (shootin 1)
- TGM1 (transglutaminase 1)
- TGM2 (transglutaminase 2)

Down-regulated or lower (5):
- GAR1 (GAR1 ribonucleoprotein)
- KLHL21 (kelch like family member 21)
- CYLD (CYLD lysine 63 deubiquitinase)
- PPIG (peptidylprolyl isomerase G)
- SMYD3 (SET and MYND domain containing 3)
